LJP008 HEPG2 24H-I-BET-0.37
Homo sapiens, Enrichr library LINCS L1000 Chem Pert

Set type: genes differentially expressed after treatment with a drug or compound
Resource: https://clue.io/

Up-regulated or higher (28):
- ACSL3 (acyl-CoA synthetase long chain family member 3)
- ADD3 (adducin 3)
- AMIGO2 (adhesion molecule with Ig like domain 2)
- ATF3 (activating transcription factor 3)
- BNIP3L (BCL2 interacting protein 3 like)
- DIPK1A (divergent protein kinase domain 1A)
- DMAC2L (distal membrane arm assembly component 2 like)
- DNAJC6 (DnaJ heat shock protein family (Hsp40) member C6)
- DSP (desmoplakin)
- DUSP6 (dual specificity phosphatase 6)
- FDFT1 (farnesyl-diphosphate farnesyltransferase 1)
- FEZ2 (fasciculation and elongation protein zeta 2)
- KIF2C (kinesin family member 2C)
- LYPD1 (LY6/PLAUR domain containing 1)
- MT1F (metallothionein 1F)
- MT2A (metallothionein 2A)
- NEDD9 (neural precursor cell expressed, developmentally down-regulated 9)
- PALLD (palladin, cytoskeletal associated protein)
- PLA2G4A (phospholipase A2 group IVA)
- PPP3CB (protein phosphatase 3 catalytic subunit beta)
- PSMD9 (proteasome 26S subunit, non-ATPase 9)
- SULF1 (sulfatase 1)
- TFRC (transferrin receptor)
- TLE4 (TLE family member 4, transcriptional corepressor)
- TUBA1A (tubulin alpha 1a)
- TUBB2A (tubulin beta 2A class IIa)
- UCHL1 (ubiquitin C-terminal hydrolase L1)
- VNN1 (vanin 1)

Down-regulated or lower (70):
ACAA2, ADIPOQ, ALDH1A3, ANXA1, AQP3, BDH1, BZW2, C1R, CA12, CAV1, CD24, CEACAM6, CFD, CLPX, COL15A1, COL6A2, CRELD2, CXCR4, CYP1B1, DEPTOR, DNAJB6, DSG3, ECM1, EMP3, FABP5,
FBLN1, FRZB, GPR171, GPX3, HBB, HMGCS2, HMOX1, HSD17B6, ICAM3, IFITM3, IGF1, IGFBP6, IGKC, ITM2A, JCHAIN, LMO3, MAP4K4, MARCKS, MGP, MPPED2, NETO2, NIBAN1, NMI, OLFM4, PDZK1IP1,
PEX11A, PGAM1, PI3, PLPP3, PLVAP, PSMB8, RHOBTB3, RNASE1, S100A7, S100A9, SERPINE2, SLC39A8, SORBS3, SPP1, STC1, TBC1D9, TNFAIP6, TNIP1, TPSAB1, TPSB2
